# Levomequitazine

Organism: Homo sapiens
Source: Enrichr library LINCS L1000 Chem Pert Consensus Sigs
Set type: genes differentially expressed after treatment with a drug or compound
Resource: https://maayanlab.cloud/sigcom-lincs/#/Download

Up-regulated or higher (243):
A2M, ABCB1, ABCC5, ABHD3, ACAA2, ADAMTS3, ADGRE5, AGPAT2, AIM2, AKAP7, ANKRD36, ARHGAP44, ARPC1B, ASS1, ATP6V1D, ATP8A1, BACH2, BANK1, BHMT2, BLNK, BSG, C1S, CA4, CASP7, CCL18,
CCNG2, CD209, CD320, CD38, CD40, CD79B, CD81, CDC20, CDKN1C, CEACAM1, CEACAM5, CEACAM7, CHGB, CHMP6, CHN1, CHST12, CIB2, CLCA4, COL4A2, COL4A3, COL6A1, COL6A2, CRABP1, CSAD, CTSC,
CUX2, CXCL13, CYP26B1, CYP3A5, CYTL1, DIO2, DUSP6, DUT, EEF1A2, EIF1AY, EMID1, ENPEP, EPHA3, EVA1B, FABP5, FGF13, FGFR1, FGFR2, FKBP11, FUCA1, GDE1, GNAS, GOLGA8A, GOLM1, GPA33,
GPM6B, GRIA2, GSTT1, GSTT2, GUSB, HBP1, HDHD5, HEPH, HERPUD1, HILPDA, HMGCS2, HSPA8, HTATIP2, IFI27, IFI35, IFI6, IFIT1, IFIT3, IFITM1, IFITM2, IFITM3, IGF1, IGFBP4, IGFBP5, IKZF1,
IL17RB, IL1R2, IL6, IRF7, ISG15, ISG20, ITM2C, KDELR3, KDM5D, KMO, KRT20, LAP3, LASP1, LDB2, LEF1, LITAF, LMNB1, LUM, LY6E, MAGEA1, MAGEA12, MAGEA3, MAGEA4, MAGEA6, MCM2,
MCM5, MCM6, MMP9, MRPS2, MS4A1, MSX1, MT1E, MT1F, MT1G, MT1H, MT1HL1, MT1M, MT1X, MT2A, MUC2, MUC5B, NAT2, NBL1, NNMT, NPIPB3, NPTX2, NR2F2, NUSAP1, OAS1, OASL,
OLFM1, OLFML2B, OSBPL10, P2RX5, PARP12, PCCA, PCK1, PCLAF, PCMTD2, PCNA, PCOLCE, PCSK1, PCSK5, PDE3B, PDE4A, PGAM1, PIM1, PIM2, PIP5K1B, PLA2G2A, PLIN2, PLXND1, POLG2, POU2AF1, PRC1,
PROM1, PRR5, PTCH1, PTEN, RAB8A, RALGPS2, RBM48, RBM6, RETREG1, RPL39L, SALL1, SASH1, SDF4, SEC14L1, SECISBP2L, SECTM1, SELENOP, SEMA4C, SERPINB4, SERPING1, SH2B2, SHC1, SIDT2, SIRT3, SIX2,
SLC24A3, SLC26A2, SLC26A3, SLC6A8, SLC75A1, SLCO4A1, SMPDL3A, SNX10, SOCS1, SORD, SPARCL1, SPIB, SPINK4, ST6GAL1, STAP1, SYCP2, TAP1, TCL1A, TCTA, TFF1, TFF3, TGFBI, TGM2, TIMP1, TM2D3,
TMEM100, TMEM131, TMEM158, TMEM176A, TMEM176B, TMT1A, TNFSF10, TRAF5, TRAPPC3, TRH, TSPAN4, TYMS, UBE2S, UGP2, WASHC4, XYLT1, ZG16, ZNF652

Down-regulated or lower (245):
CD36 FILIP1L SFRP4 MYH11 CLEC5A BEX4 AKR1C3 NR3C1 BCL11B SSBP2 PECR DKK1 DEFB1 STXBP2 GPX2 PDGFC ENAH CLEC2B IDE FRS2 ID4 ANXA1 CLU IL6ST CALB1
ERBB4 SYNM TMEM47 DPYD FAM107A KLK8 ARHGAP29 EPAS1 FYB1 TOPORS C3 EMP2 GLDC ACTG2 BST1 IL7R MNDA KLK10 SPINK1 SMC1A GBE1 STAP2 LST1 UBQLN2 PLN
TMOD3 TFPI2 NR1D2 MYO1B LYN MEIS2 LTBP1 TNFSF4 SLC25A14 LGALS2 RGS4 ALDH1A3 CLC MAP1B MMP7 PRKCA ROGDI BBX RDX HDAC9 GNA13 DKK3 RIPK4 S100A9 AFP
CLDN1 KCNS3 DEPP1 ALCAM LCN2 AKR1C2 CD1D NRIP3 WWTR1 CTSG SERPINB8 DCBLD2 BRD2 MMP10 EIF1AX PRNP EPHX1 AKR1C1 TACSTD2 SYNJ2 RAB25 TOB1 PRPF40A PLLP SERPINA5
GNA15 TLR4 SPP1 CD44 MAMLD1 SERPINB2 COL4A5 GFOD1 NDRG2 SCML1 ITGA4 KLK7 TPSAB1 PRKAR2B AZU1 CD4 SORBS1 TNFSF13 PLAAT3 TM4SF1 ATP2B1 MYO6 PEG10 PEG3 ATF3
RRS1 SEC63 PLAT BHLHE41 PLS3 PRKCH PPP2CB JAG1 RNASE2 BEX1 TSPYL5 TCEAL2 TP63 SLC7A7 KCTD12 AZIN1 VTCN1 PLEKHB1 MAL PTHLH RNASE6 SMARCA1 EVI2A THBS1 LPL
CX3CR1 BAD ADAM9 MYH10 GASK1B DYRK3 KIF5C MYLK RNASE3 MELK SRGN HLA-DQA1 SVIL TNFAIP3 IRX5 AHNAK2 PDP1 CSTA CST6 SELPLG MBP FLG DDX21 CYBB PRG2
BAMBI FST TLN1 GJA1 PNMA2 ITM2A CAVIN2 SLC7A11 UCHL1 CNN3 ITGA2B ADGRG6 CD1E AMIGO2 CPVL PBX3 CCDC6 TGFBR2 RNF167 BMP6 ALOX5AP ENC1 NVL PPP1R3C CIAO3
S100A2 PDZK1IP1 SRC IPO13 TUFT1 STAG2 SAMHD1 PTGS2 AP1M2 S100A8 HIPK3 NRP2 CES1 SMARCA2 FERMT2 LAPTM4B ADH1B CHAC1 NRP1 F3 FHOD3 CD52 METRN BCAT1 PJA2
ITGA6 NDRG1 TPSB2 TOX3 CNN1 CD2 LMAN1 ATP2B4 EHF ARTN FBP1 FOLR1 VANGL1 ESR1 RUNX1 FJX1 ZFPM2 EXOC5 KAZN HAT1
